# CRCGN017_MCF10A.WT.HP_24H:H16

Organism: Homo sapiens
Source: Harmonizome dataset Carcinogenome Chemical Perturbation Carcinogenicity Signatures
Set type: small molecule perturbation
Association: gene-small molecule perturbation associations by differential expression of gene following small molecule perturbation
Measurement: gene expression by L1000 assay

caffeine 101.98 um perturbation at 24 h in MCF10A.WT.HP (Carcinogenome)

Increased expression (33):
CDPF1, MAP7, KLHL21, RAB11FIP2, TXNRD1, MNAT1, LYRM1, USP7, HMOX1, HERPUD1, WIF1, SESN1, STAMBP, MLLT11, LRP10, FBXW7, INPP1, ABCB6, CCL2, SKIC8, CEMIP2, PHKA1, ASCC3, SLC2A6, ECD,
SQOR, ADGRE5, MICALL1, SEL1L3, HSPA4L, AMDHD2, SKIC2, POPDC3

Decreased expression (23):
- CDC20 (cell division cycle 20)
- MAPK13 (mitogen-activated protein kinase 13)
- ETFB (electron transfer flavoprotein subunit beta)
- PSRC1 (proline and serine rich coiled-coil 1)
- PCCB (propionyl-CoA carboxylase subunit beta)
- NR2F6 (nuclear receptor subfamily 2 group F member 6)
- PLK1 (polo like kinase 1)
- CDKN1B (cyclin dependent kinase inhibitor 1B)
- NCAPD2 (non-SMC condensin I complex subunit D2)
- FBXO21 (F-box protein 21)
- NLRP2 (NLR family pyrin domain containing 2)
- ARID4B (AT-rich interaction domain 4B)
- KIF20A (kinesin family member 20A)
- CCNB1 (cyclin B1)
- FPGS (folylpolyglutamate synthase)
- HMMR (hyaluronan mediated motility receptor)
- PIMREG (PICALM interacting mitotic regulator)
- CCNB2 (cyclin B2)
- TRDMT1 (tRNA aspartic acid methyltransferase 1)
- CD320 (CD320 molecule)
- ZNF318 (zinc finger protein 318)
- UBE2C (ubiquitin conjugating enzyme E2 C)
- PLCB3 (phospholipase C beta 3)
